# Fak Wnt1 Driven Mammary GSE146659 1

Organism: Mus musculus
Source: Enrichr library RNAseq Automatic GEO Signatures Mouse
Set type: genes differentially expressed between conditions of a GEO RNA-seq study

Up-regulated or higher (250):
2900026A02Rik Ablim3 Acad11 Actg-ps1 Actg1 Acvrl1 Adam15 Adam8 Adamtsl4 Adgre5 Adgrl1 Aebp1 Anxa1 Arfgef3 Arhgap23 Arhgef3 Arl16 Armcx2 Armcx3 Arxes2 Bche Bend4 Bhlhb9 Bicc1 Bmp2
Bmyc Brsk1 CAAA01147332.1 Caskin1 Cbr1b Cd1d1 Cd59a Cdc42bpg Cdh10 Cfap91 Chadl Ckap4 Clip2 Cmtm5 Cmtm8 Col5a2 Colec12 Comtd1 Ctla2a Ctsf Cul9 Cyb5d2 Cyp2s1 Cyth4 Dbn1
Dcaf8l Dcst1 Ddah2 Dmbx1 Dpy19l3 Dscam Dsg2 Dusp10 Dusp16 Ecm1 Efna3 Eif3j1 Enah Epb41l4a Epha1 Epha7 Extl3 F2rl1 Fam217b Fam43a Fat1 Fbln2 Fkbp14 Fn1 Fxyd6
Fzd3 Gas2l1 GM10434 GM10478 Gm10645 Gm12017 Gm14681 Gm15429 Gm15801 GM17661 GM20425 Gm29394 Gm3558 Gm4202 Gm42791 Gm45038 Gm45140 Gm5446 Gm5466 Gm5530 Gm7332 Gm7361 Gm7666 Gm7816 Gm7902
Gm8783 Gm9775 Gnb4 Gng11 Gprc5c Gxylt2 Hic1 Hoxb8 Hoxb9 Hr Htra1 Id4 Ifi47 Igf1 Il17d Il17rc Il17rd Impdh2-ps Irs1 Itgb3 Jag1 Jazf1 Kcnmb1 Kif5c Klk7
Kndc1 Krt20 Larp6 Lars2 Limd2 Lrrn1 Ltbp2 Ltbp4 Lxn Map4k1 Mcam Megf10 Megf6 Mep1b Micall1 Mmp15 Moxd1 Mpp2 Mthfs Mturn Myh9 Myl9 Nacad Nckap5l Ncoa4-ps
Ncor2 Nectin1 Nectin2 Nefl Neurl1a Nol4l Notch4 Nova2 Nox4 Npas3 Npdc1 Nradd Nudt18 Obsl1 Oxsm P4ha3 Parm1 Pcdhgb5 Pcsk6 Pde3a Pde3b Pde5a Pdlim7 Peg12 Pgap4
Piezo2 Pkdcc Plau Plcd4 Plekhb1 Plxdc2 Pomgnt2 Ppm1j Ppp1r9a Prickle1 Prkd2 Prmt2 Prrx1 Prss27 Tep1 Ptk2b Ptprn Pxdn Rassf2 Rbm8a2 Rbpms Rhbdf2 Rhob Robo1 Rps6-ps1
Rrh Samd5 Scamp5 Scube3 Sdc3 Sema4g Serpine2 Shisa4 Sidt2 Slc16a13 Slc25a30 Slc25a43 Slpi Smarcd3 Sox8 Spata13 Speg Spry4 Stab1 Stc2 Stx1a Stx1b Svop Synpo Syt13
Tanc2 Tbc1d30 Tlcd4 Tmprss11g Tnc Tnfrsf11b Trim17 Tsc22d1 Tspan6 Ttc28 Ttyh2 Twf2 Ubb Uchl1 Unc80 Usp22 Vangl2 Vwa7 Wdfy3 Zbed6 Zfp1010 Zfp618 Zfp781b Zmynd15 Zswim8

Down-regulated or lower (250):
D17H6S53E, Cul2, Gm5652, Rpa3, Pgam1, Hnrnpa1l2-ps2, Nfyc, Frem1, Klra8, Rnf24, Gmnn, Col8a2, Ccdc7b, Utp14b, Gm14584, Idi1, Wfikkn2, Eny2, Arl6, Cep76, Klra10, 4933411K16Rik, Mcu, Lss, Knstrn,
Nopchap1, Pcp4l1, Eml5, Clic6, Atp2b3, Rps6, Omp, Ss18l2, Helb, Ttr, Ints13, Oard1, Efcab7, Gk, Klra11-ps, Glcci1, Cdc25c, A2m, Echdc1, Nfia, Gm13559, Rpl10a-ps1, 3110009E18Rik, Vat1l, Mc1r,
Gm3055, Ino80c, Klra1, Arhgef39, Sass6, mt-Nd3, Gm11992, Trex2, Tpm3-rs7, Wtap, Nol7, Polr1h, Tomm20, Phf6, ADSS, Pgk1, Gm9794, Sub1, Pals2, Pdik1l, Brd8, Rnf225, Rbm12b2, Gm6543, Slc4a10,
Gm20521, Kcne2, Bpgm, Rpl22l1, Arhgap19, Gm8756, Spata9, Zfp946, Gm13498, Nupr2, Asf1a, Gapdhrt, Cdc25b, Sap30, Trappc8, Ldha, Yod1, Zfp101, Mblac2, Pcm1, Gm15267, Mia2, Pla2g4a, Amd2, Gm42814,
GM28048, Npffr1, Gm9843, Gm5141, Msmo1, Neil3, Gm9625, Ark2n, Gm7389, Scd1, Hmgb1, Chac2, Gatc, Acsl3, Cdkl5, Penk, Fbl-ps2, Psat1, Sostdc1, Ccdc138, Ncf1, Hmgn2-ps, Stard7, Gm15854, Rbbp8,
Gm8623, Tube1, Emc2, Stard4, Gphn, Tial1, Ints8, Nsdhl, Pradc1, Akirin2, Lratd2, Gm13237, Uqcrb, Sapcd2, Mrps6, Gm8276, Slc38a3, Rpl15-ps3, AW554918, Cep89, Npm1, Odf2l, Gm28041, Rps12-ps5, Carnmt1,
Gla, Ddx11, Gm5525, Nek1, Phf10, Hmgb2, Gm11847, Gcat, Nampt, Rab3ip, Hnrnph2, Trpm3, Cep43, Kif11, Gm10288, Esr1, Gm8355, Tenm4, Rps2-ps11, Gm10175, Pgk1-rs7, Gm7488, Smc1a, Igfbp2, Slc16a2,
Cav1, Snx25, Gm6166, Ackr5, Rps2-ps10, Ccnh, Dab2, Ecrg4, Slc6a15, Pabpc4, Fabp5, Pitrm1, Adam9, Rps8-ps1, Hba-a2, Gm42933, Ier3ip1, Gale, Cacna1a, Hnrnpa2b1, Ptbp3, Fgfbp1, Nudt21, Mtrnr2l7, Fam184a,
Tfrc, Slc16a1, Folr1, Chd9, Hspa4l, Hnrnpa1, Rps23, Lipt2, Gm12502, Ripply3, Snrpd1, Rtkn2, Zfp808, Ube2e3, Gm21981, Hmgcs1, Gas2l3, Ska1, Tenm3, Srsf3, Pou2af3, Gm8603, Htr2c, Gm12183, Fads1,
Acat2, Gje1, Tpt1-ps4, Ssx2ip, Tnfsf9, Ikzf5, Hbs1l, Gpsm2, Rpl17-ps4, Cyb5b, Fras1, Gm12419, Fancl, Pcf11, Ncoa7, AI314180, Zic1, Msx1, Gm12191, Racgap1, Btf3-ps1, Hbb-bs, Nudcd1, Anp32e, Pdp2

Study: GSE146659
